Silenced gene: GGN
Species: Homo sapiens
Database: CM4AI KOLF21J CRISPRi Gene Perturbation Atlas, Harmonizome

Up-regulated genes (244):
POTEF, CSPG5, PTPN7, CIMAP1B, PRRX1, XKR3, REN, ADAMTSL5, IL1A, COX8C, TIPE2, SFN, IMPG2, EMG1, JAKMIP2, ANKRD53, SLC10A4, IL11RA, BHLHE40, SLC51B, CRYBB3, PSORS1C2, LIMK2, PCDHA3, COL17A1,
FXYD2, ANKRD29, CEACAM1, SLC38A8, PIH1D2, ZNF831, TRIM4, ZDHHC11B, PRB2, PSD2, RTCA, C7, SCIMP, AURKAIP1, LY6H, ZKSCAN3, TPBGL, RSL1D1, TSNAXIP1, RASA4, FAAH, ZMYND12, SYNE3, RPA4, PLA2G6,
MEIS2, ARL13A, CARD6, CC2D2B, C16orf95, RXFP2, ZCCHC18, ADRB2, RBM39, ITGA2B, NKPD1, CH25H, DCLK2, RLN1, KDELR1, SPMAP2L, PTPRK, OR2AG1, ANXA2R, BMP5, PLCZ1, NXF2, ADGB, DNAJB13, CXCR5,
CD300LF, TREM2, GPR55, GJB5, LRG1, NRIP2, CRIP1, CCDC92, HMCN1, CSPG4, PROZ, ARLN, DAND5, TAOK2, GJB1, PTGDS, LCN10, ABCA10, FGF18, AFM, H3C11, SUPT20HL1, SH3TC2, MRLN, MYPN,
KCNK7, SNRNP70, SFXN2, NUP205, UVRAG, CATSPERT, ERGIC2, SIM1, CD80, DEFB134, LAMP3, DNAAF6, SIGLEC9, SPDYA, TNFRSF6B, SLC22A10, ASAP1, FNDC3B, ARHGAP40, KCNJ8, ADGRG7, TEAD1, ZNF404, PRSS33, DMRTC1B,
FIBIN, PIP5K1A, TSPAN8, BOP1, SLC5A8, CFAP45, PARVG, SHC4, SLC9A2, SPAG8, C4orf50, TUBB1, FAM90A11, CHRNB3, FBXO3, PRAM1, SOX7, PTH1R, RNF17, SPMIP10, OR2A1, OR52A5, STX10, HES2, ISOC2,
HHATL, MYL3, SCN8A, HAPLN2, TMEM106A, RSPH4A, GBP3, TAS2R1, GK3, IRX3, ACOX2, ACCS, TAMALIN, CATSPERD, LMX1B, CREG2, HKDC1, WNK4, POMT2, FLRT3, IRAG2, AGAP2, TTLL2, FERMT3, OXT,
UBE2E2, SLC30A2, LRRN2, SERPINA5, OR14A2, GFY, FLYWCH1, TPD52, LOXL4, OVGP1, NXN, WHRN, C11orf58, CYP3A4, FYN, LRRK2, NGB, ALX4, RAMP3, RSBN1L, CCN6, ATF4, SMPX, PDE7B, SFT2D1,
IL5, CARNS1, G6PC1, H2AC6, ERAS, SPI1, TEKT2, ASIC4, VWA5B2, ZBED6, NTN5, SLC44A4, PHOSPHO1, SCN2B, LDB2, CAPN11, ZNF491, TWIST1, SMIM5, CORT, NLRC5, DUOX1, ABLIM3, ADCY4, CAMTA2,
EEFSEC, WNT3A, ARHGAP11A, MCRS1, CPA5, TPRX1, ASPA, MEOX2, MOGAT3, DPRX, TLR3, NWD2, PAX7, PSMA6, BFSP2, TRPM3, CD5, ARL5A, DNAJC5G
